Organism: Homo sapiens
Source: Enrichr library LINCS L1000 Chem Pert
Set type: genes differentially expressed after treatment with a drug or compound
Resource: https://clue.io/

Up-regulated or higher (98):
- ABRAXAS2 (abraxas 2, BRISC complex subunit)
- ACOT11 (acyl-CoA thioesterase 11)
- ACOX3 (acyl-CoA oxidase 3, pristanoyl)
- ADAMTS2 (ADAM metallopeptidase with thrombospondin type 1 motif 2)
- ADGRB1 (adhesion G protein-coupled receptor B1)
- AHCYL2 (adenosylhomocysteinase like 2)
- ALAS1 (5'-aminolevulinate synthase 1)
- ALDH3B1 (aldehyde dehydrogenase 3 family member B1)
- ALDOB (aldolase, fructose-bisphosphate B)
- ANGEL2 (angel homolog 2)
- ANKRD34C (ankyrin repeat domain 34C)
- AOC3 (amine oxidase copper containing 3)
- AP3S2 (adaptor related protein complex 3 subunit sigma 2)
- APBB2 (amyloid beta precursor protein binding family B member 2)
- APOC1 (apolipoprotein C1)
- APRT (adenine phosphoribosyltransferase)
- ARHGAP28 (Rho GTPase activating protein 28)
- ARHGAP35 (Rho GTPase activating protein 35)
- ARL4C (ARF like GTPase 4C)
- ATP13A1 (ATPase 13A1)
- ATP5MG (ATP synthase membrane subunit g)
- B9D2 (B9 domain containing 2)
- BAHD1 (bromo adjacent homology domain containing 1)
- BAIAP2 (BAR/IMD domain containing adaptor protein 2)
- BAX (BCL2 associated X, apoptosis regulator)
- BEST2 (bestrophin 2)
- BFSP2 (beaded filament structural protein 2)
- BIRC2 (baculoviral IAP repeat containing 2)
- BLNK (B cell linker)
- BLOC1S1 (biogenesis of lysosomal organelles complex 1 subunit 1)
- C11orf71 (chromosome 11 open reading frame 71)
- CA12 (carbonic anhydrase 12)
- CALCRL (calcitonin receptor like receptor)
- CCKBR (cholecystokinin B receptor)
- CCNA1 (cyclin A1)
- CLASP2 (cytoplasmic linker associated protein 2)
- CLEC16A (C-type lectin domain containing 16A)
- CLTB (clathrin light chain B)
- CYP2A7 (cytochrome P450 family 2 subfamily A member 7)
- CYP3A43 (cytochrome P450 family 3 subfamily A member 43)
- DNAH3 (dynein axonemal heavy chain 3)
- DNASE1L3 (deoxyribonuclease 1L3)
- DNTTIP2 (deoxynucleotidyltransferase terminal interacting protein 2)
- EFCAB11 (EF-hand calcium binding domain 11)
- EIF4B (eukaryotic translation initiation factor 4B)
- ELK1 (ETS transcription factor ELK1)
- ELP4 (elongator acetyltransferase complex subunit 4)
- EMG1 (EMG1 N1-specific pseudouridine methyltransferase)
- EPS8 (EGFR pathway substrate 8, signaling adaptor)
- FKBP3 (FKBP prolyl isomerase 3)
- FRS2 (fibroblast growth factor receptor substrate 2)
- GADD45A (growth arrest and DNA damage inducible alpha)
- GATA4 (GATA binding protein 4)
- GHR (growth hormone receptor)
- GNAQ (G protein subunit alpha q)
- GOLGA1 (golgin A1)
- GTF2H3 (general transcription factor IIH subunit 3)
- HERC6 (HECT and RLD domain containing E3 ubiquitin protein ligase family member 6)
- HESX1 (HESX homeobox 1)
- HNRNPH2 (heterogeneous nuclear ribonucleoprotein H2)
- HS2ST1 (heparan sulfate 2-O-sulfotransferase 1)
- HSD17B2 (hydroxysteroid 17-beta dehydrogenase 2)
- HSPA8 (heat shock protein family A (Hsp70) member 8)
- HSPH1 (heat shock protein family H (Hsp110) member 1)
- IGHM (immunoglobulin heavy constant mu)
- IL6ST (interleukin 6 cytokine family signal transducer)
- ITGB3 (integrin subunit beta 3)
- KAT7 (lysine acetyltransferase 7)
- KAZN (kazrin, periplakin interacting protein)
- KCNQ1 (potassium voltage-gated channel subfamily Q member 1)
- KHDRBS3 (KH RNA binding domain containing, signal transduction associated 3)
- LOC220594
- MACF1 (microtubule actin crosslinking factor 1)
- MAP3K4 (mitogen-activated protein kinase kinase kinase 4)
- MAPKBP1 (mitogen-activated protein kinase binding protein 1)
- MELK (maternal embryonic leucine zipper kinase)
- NPBWR2 (neuropeptides B and W receptor 2)
- NR2F6 (nuclear receptor subfamily 2 group F member 6)
- P4HTM (prolyl 4-hydroxylase, transmembrane)
- PAGR1 (PAXIP1 associated glutamate rich protein 1)
- PCK2 (phosphoenolpyruvate carboxykinase 2, mitochondrial)
- PLS1 (plastin 1)
- PLSCR1 (phospholipid scramblase 1)
- PMP22 (peripheral myelin protein 22)
- PMPCA (peptidase, mitochondrial processing subunit alpha)
- PNLIPRP2 (pancreatic lipase related protein 2 (gene/pseudogene))
- PPP2R5A (protein phosphatase 2 regulatory subunit B'alpha)
- PRY (PTPN13 like Y-linked)
- RARB (retinoic acid receptor beta)
- RETREG2 (reticulophagy regulator family member 2)
- RNH1 (ribonuclease/angiogenin inhibitor 1)
- SERPINA1 (serpin family A member 1)
- SNX6 (sorting nexin 6)
- ST3GAL6 (ST3 beta-galactoside alpha-2,3-sialyltransferase 6)
- TBC1D31 (TBC1 domain family member 31)
- THRA (thyroid hormone receptor alpha)
- TM9SF3 (transmembrane 9 superfamily member 3)
- XK (X-linked Kx blood group antigen, Kell and VPS13A binding protein)

Down-regulated or lower (93):
CDHR1, PTPRJ, CUL9, CYP2A7P1, TAPBPL, PKLR, CALU, MPP3, SH3BP5, RFPL2, ASF1B, ANK1, HRH3, ITFG2, ACSBG1, ARHGAP19, ALX3, SLC29A1, GHITM, CDH4, PRKCI, DHRS2, TAF6, CSN1S1, CAPN1,
IMPDH1, FDFT1, ZNF821, ARHGAP25, DAXX, GAPDH, CDK5RAP3, EXOSC4, CNOT6, B3GALT1, HOXB8, FRMPD4, PLSCR2, EIF5A, NOSIP, EYA2, ACTR2, CXCL2, KDM4A, P3H2, RFX5, FBXO11, TBC1D9, GPHN, NOX4,
CDX1, JTB, TMCO1, CLEC7A, CACNA1I, HHEX, CSN2, CD81, RPL18, JMJD6, KCNK15, MCTP1, FAM149B1, ERLIN1, RAC2, APOBEC3G, CDADC1, ATP5F1D, AKAP9, AKTIP, AGK, NPR2, TSSK2, IFNA14, TCFL5,
PODNL1, NPAS2, TMEM161A, BMP4, ASB4, ADGRE5, JPT2, FTSJ1, FAM153A, USP14, CALY, XBP1, LAG3, NFKBIE, ADRA2B, CASKIN2, RHOV, BLK

Gene list: CPC013 A549 6H-trichostatin a-10.0
